# Demeclocycline_NCI-H23

Organism: Homo sapiens
Source: Harmonizome dataset Tahoe Therapeutics Tahoe 100M Perturbation Atlas
Set type: drug perturbation
Association: gene-drug perturbation associations by differential expression of gene following drug perturbation
Measurement: gene expression by RNA-seq

Demeclocycline perturbation in NCI-H23 cell line (Tahoe Therapeutics)

Increased expression (100):
AKAP12, HERC4, ZSWIM6, INTS6, HIVEP2, KPNA4, MCL1, FMNL2, ELL2, MDGA2, HSP90AB1, HOMER1, TPT1, SFPQ, EIF4G3, PDLIM5, CSGALNACT1, AEBP2, DNAJA1, RAB7A, BRD2, WNT2B, SMURF2, DOCK5, YBX3,
NFAT5, HNRNPA2B1, NABP1, ITPR2, VCL, EXT1, JMJD1C, TRIM59, AFF3, TRA2A, ANO6, NEK10, NRG1, HSP90AA1, SETX, ATP13A3, RABGAP1L, GBE1, OSMR, TPM2, SYNE2, DDX5, ZCCHC7, RCOR1, CAPRIN2,
SEMA3C, SVIL, TM4SF1, HNRNPH1, ZFAND3, VPS13B, RIMS2, PRKCE, ATP1B3, DOCK1, PUM1, NR4A3, PRH1, PPP1R10, ADIPOR2, FUS, DST, SNAP25, FARS2, SLC4A7, SLC9A1, PDE4D, GOLGB1, REL, DSCAM,
HNRNPC, MYO10, BIRC3, DUSP16, SLC38A2, FERMT2, DIAPH2, C6orf62, MAN1A2, PMEPA1, VMP1, SCD, SRSF6, TUT7, DCBLD2, CREM, TRIP12, TEX14, HDAC9, R3HDM2, RSU1, JUN, DDIT3, NRDC, WNT9A

Decreased expression (100):
GAPDH PTMA PABPC1 TFPI2 TXNRD1 RAD51B TPI1 SLC2A3 HSPA5 HSP90B1 STAT1 VIM MKI67 KDM3A TMSB10 NCAPD2 TOP2A BBX ZFR ZNF292 CENPF EEF2 XPO1 RTN4 ADAR
ATP5F1B EGR1 ZMYND8 SBF2 SINHCAF LDHB ARID2 PHIP NCOR1 BSG GNAS IMMP2L LRRFIP1 ACTR2 PGK1 CAPZA1 PPP2R5E TMEM165 KMT2A LOC112694756 PCNX1 IGF2 ZBTB20 CCND2 WDR45B
SRRM2 YWHAZ PRKDC NUCKS1 AHNAK UBR5 UBE2H MAP4 BCAS3 BRWD3 POLR2A WASF2 MATR3 RSF1 CSDE1 PHF21A SIN3A SENP6 AP3B1 ZNF217 MIS18BP1 PFKP PKM TUBB IGF2BP1
GOLGA4 RPS21 RB1CC1 GATAD2B PPFIA1 BABAM2 RPL8 ENO1 SCAF11 TAS2R14 NPEPPS ADGRG6 MKLN1 CCDC88A LDHA SPTBN1 RBPJ MAP3K2 ARL6IP1 HMGA1 CBFA2T2 ARFGEF2 ANKRD12 PIP5K1A SMC4
